Set: GSE219274,GSE219276 3 V 1 DOXORUBICIN HUMAN
Species: Homo sapiens
Database: Enrichr library RummaGEO DrugPerturbations 2025
Study: GSE219274, GSE219276
Set type: genes differentially expressed after treatment with a drug or compound
Resource: https://rummageo.com/

Up-regulated or higher (498):
CENPU, AEN, TIMM23B, MYLK, OLR1, F2RL2, MGAM, GLUL, SLC5A4, GRHL3, ABCG4, EGR2, POU3F2, HSD17B7, CLCA2, PCDHGC5, CHAF1B, FITM2, NOTCH1, SPTAN1, SLC4A11, C1D, BTG3, RNASE7, PRODH,
HSPBAP1, PSG8, SPRY4, PLTP, ARG2, GRTP1, SOX7, SPTB, TRAF1, YPEL3, GPR87, IL1A, STX6, PLIN4, PSG4, CALCOCO1, SLC25A16, ARHGEF4, MIMS2, PDYN, CABLES2, TNFRSF10A, NUAK2, XPC, S1PR3,
KLHL30, INPP5D, CRB2, PITPNC1, SPMIP9, SIM2, BTG2, SHROOM3, VSIG1, ZNF337, THBS2, GRIN2C, DAB2IP, SERPINB7, ZNF683, LOC102724428, AMOTL1, ATG16L2, CRPPA, GLE1, DPYSL4, MPZL2, TBC1D1, CLCN4, ADARB1,
ACER2, DNAJB2, SMG6, FST, FBXW12, SESN2, CST1, IL13RA2, BUB1B-PAK6, BGLAP, STOX1, ESM1, PLXNB3, NOPCHAP1, EXO5, LHX3, CHRM4, PLXNA4, TRIM35, CD83, CCN2, BMP7, ANKRA2, CLDN1, ERV3-1,
MORC4, ZNF761, ZNF274, MAMDC4, ELAPOR1, PLEKHA6, TIMELESS, AMIGO2, FOLR3, PPL, PLCXD2, EPHB3, DDX50, GZF1, GREB1, CYFIP2, GPCPD1, CD36, PLCXD1, URB1, TPPP, PMEPA1, CD163L1, CAVIN2, FXYD3,
TXLNB, MYEF2, TP53INP1, DRAM1, ZFP92, SCN4B, WNT4, PTPRE, COL15A1, GPNMB, TRIM22, EMX1, ARHGAP22, P4HA2, CRYBG2, LPIN3, GRAMD1B, ADCYAP1R1, PDE4C, TP53INP2, MAFB, WWC3, TEP1, FBLIM1, GABBR2,
KRT15, SASH1, HUNK, FAM222A, RAP2B, DUSP5, GABARAPL1, RETREG1, ARPIN-AP3S2, DNAI3, TJP2, LRIG1, NLRP1, TRAF3IP2, GALNT5, ARHGAP20, OTUD1, CFLAR, NSG1, GLTP, DGKA, NCK2, NADSYN1, CCDC90B, NHLH2,
CCDC149, TMEM40, ESPN, MYH16, COL9A2, RCAN1, EPAS1, TNNT3, DDB2, RASGRF1, CADM4, CDC42BPG, CDPF1, RTL9, BCL6, CCDC62, NECTIN4, LTBP3, DUSP12, IP6K3, TRIM26, EPPK1, PIDD1, RTL5, CASP6,
APOBEC3D, ITGA11, N4BP2L1, MRAS, FAXC, PROSER2, IL4R, DIP2C, SIAE, TMEM217, LCE1B, CGRRF1, GNAI1, ZWINT, AKR1B10, GCH1, CD177, KRT17, ZMAT3, ALOX5, CTSH, F8, APLF, RGMA, SAMD4A,
RIBC2, RDH13, TBC1D8, SLC25A45, CTSV, SUGCT, YPEL5, CSRP1, WHRN, ERN1, CXCL8, CCDC69, ETV5, LRRC1, CDH10, KDSR, KCTD11, MYH14, COBL, LAMA1, SLC47A1, PRKX, BLNK, DERA, ARVCF,
LYPD6, DUSP4, EPN3, ZNF385A, BAIAP2L1, SVIL, MERTK, CFAP74, PANK1, NATD1, MVB12B, IL1B, MANBA, PABIR3, PARD6G, ADRB2, TSPAN14, ANGPT4, BACE1, PDE4A, RRAGD, MAFF, PRXL2A, BCL7A, ALOXE3,
KRT71, CFAP251, GIT1, PTAFR, XDH, REPS2, ITPKC, RRM2B, CMBL, TP53I3, LAPTM5, SEPTIN4, E2F7, NTN1, SYK, ALS2CL, HAP1, PRKAB1, KSR1, TNNI2, CRYAB, MICALL2, DHRS2, RINL, LZTS1,
RGS12, RAP1GAP2, PTGS1, RALGDS, AREG, SLC16A12, MARK4, FAM13C, IGDCC4, ISCU, CYP4F2, P2RX7, KRT33A, RASSF4, PSTPIP2, WNT9A, CACNA2D2, AMER1, IFNAR2, STAT2, AP3B2, POU3F1, COQ8A, DMTN, ANXA8L1,
MAPKBP1, CUL9, PLCG1, COL17A1, BBC3, MDFI, ECM1, FASN, MAEL, POTEF, INPP1, PADI3, KPLCE, ARL8A, AFF3, SCHIP1, DUSP14, APAF1, SGK1, MYBL2, AMOTL2, HHAT, FDXR, YEATS2, ZNF658,
NUP62CL, TENM4, EPS8L2, RASSF3, INSYN2A, GLB1L2, CASZ1, NFASC, TGFBRAP1, SULF2, IGF1R, PXDC1, KCNB1, PLEKHG1, SPTBN5, MYOM3, IGFBP7, LCE1F, WDR37, INKA2, ICAM1, IKBKB, ZFP36L2, KIAA0040, TMEM200A,
RNF144B, DOP1A, MED22, ZNF79, SIRPA, VCF1, PODXL, ZDHHC9, ARAP1, SBK1, RTN1, LYRM9, C7orf57, ATP6V1D, TBX4, KANK3, CST4, DNMT3A, ACTA2, SRGAP2, SIDT2, HMCN2, SYDE2, SMIM10L2B, PIGX,
ZNF862, ZNF423, PTPN3, APLP1, ZNF540, VAMP8, HEG1, HRNR, ANKRD1, POLH, TNFRSF10B, ULBP1, ACOT11, DDIT3, NUPR1, LYZL4, PINLYP, SHC4, DSC3, TNIP1, SUSD6, ABHD4, PHLDB3, SEC22A, CLN8,
ATF3, ZFYVE1, MAP10, CEACAM1, THPO, TRIM8, PLCL2, CEL, HIP1, NT5E, ACHE, SCN3B, KCNC4, TP53I11, GADD45A, ZBTB5, PGF, HID1, FERMT1, ZNF564, STXBP1, ASTN2, SEPTIN5, MDM2, TCF7,
VAV2, SLC16A10, ANKRD13B, SESN1, SLC31A2, GDF15, CORO2B, TMCC2, TSC22D3, IGF2, SLC38A1, DNASE1, FOXS1, BTBD19, FBXO22, IQCJ-SCHIP1, ANXA4, EFNB1, ZNF563, OTOF, SUMO2, PNKD, GPR150, LRATD2, CAMK2B,
UNC13A, GARNL3, EID2B, MDGA1, SSPN, MAST4, ABHD15, TNFAIP3, LCE1C, JUN, SSTR5, OSBP2, VWCE, DNM1, PAPLN, PPP2R2C, SLC2A12, RIN2, YBX3, UXS1, HES2, ANKFN1, SHANK1

Down-regulated or lower (380):
CACNG4, ATXN1L, PXMP2, AREG, MYD88, NAE1, MICU1, TATDN1, VPS4A, EPHB1, BTN3A2, PLRG1, RARS1, STXBP6, EFNA2, LRRC8D, PSMD6, TRPC4, TIMCC, MYO10, STAC, LOC102724560, RASGRF2, MLXIPL, TXNDC12,
NOP16, TYW2, ITGA4, HTATIP2, GLIS1, PES1, TSR1, KDM4C, HSPA1L, CCBE1, TBC1D25, TDO2, XYLT1, COL8A1, CNN3, DDX1, PLAA, NQO1, CMKLR2, COLGALT2, NUP98, PEX2, RHOA, TNFRSF21, DUS2,
H2BC12, TIAL1, TACSTD2, DESI2, CAMK4, KCNMA1, PABPC4, CARD6, SYTL2, TTC8, PAX8, SLC16A2, SPDL1, HOXB2, SF3A1, UTP6, GPAT3, CCT5, INTS10, IL2RB, MCU, RAI1, CYB5B, DEPDC5, MYPN,
PPRC1, B4GALT1, PPARG, ADAMTS16, LDLR, STK38, PHF23, BRD2, TRIO, PTGER4, WASHC5, OCLN, VEGFC, NF2, MUC1, PPT2, TRIM6-TRIM34, CDH13, TARS1, FHDC1, CDCA8, ZBTB12, AMACR, ADAM12, CCL7,
PPP2R2B, EDARADD, PNMA1, PSMD7, THBS1, AARS1, SH3BP5, DNAJB12, CD34, CXCL12, MEST, HDAC1, TFPI2, RTCB, NRP1, EGLN3, ADAMTS1, VPS52, C1QTNF6, UTP11, LDHA, APOLD1, TNNC1, S1PR1, GLI1,
PHAF1, NUDT3, CHD4, ANP32A, IDH1, CARS1, CHMP7, REEP5, ZNF827, NRDE2, EVI2A, VIM, HEATR6, FTSJ3, CDK15, HDGF, IFIT1, ZNF501, SLIT3, CDH6, SQLE, CHD3, BPGM, FBXO7, GLT8D1,
ARL6IP1, TBC1D31, PSMB2, CHMP4B, PLK1, NID2, SCD, WARS1, NRDC, DHX38, MORF4L1, SNCA, MRPS27, KPNB1, CCT2, CHN1, SLC35G1, PSRC1, DDX19A, SP9, CDCA2, EEF1A2, MRPL35, CARMIL2, MMACHC,
OLFML2B, PLCE1, LOX, MON1B, GLIS3, VAT1L, SLC35D2, MLKL, APEX1, ANPEP, ASNS, CYRIA, NSUN2, ADD2, TOP2A, DEPDC1B, ALPP, ARHGAP17, PPM1H, INHBA, IST1, MMP2, XRCC6, ENOX1, ASCC2,
AK1, ECD, TERF2, CCL5, ZBTB9, DCLK2, LIAS, C1GALT1C1, EDC4, ZDHHC3, DBF4B, TSPAN13, PKM, PRKD1, NUP35, NEK2, SRPX, ID2, CDH11, TMEM178B, KNSTRN, HIRA, B3GNT9, ELOA, HSP90AB1,
KDELR3, EIF5, RUMY2, SOBP, KIF20A, ARHGEF39, RUNX2, HEATR3, CINP, TMEM50A, MECOM, THOC5, DOCK10, KIF2C, OTUB2, VCL, WNT5A, COL1A1, SF3B3, CDH18, TANGO6, GBP2, DHODH, RGS4, SMIM30,
CCDC88C, RIPOR1, DPYSL3, TIMP3, KCMF1, NRP2, CCDC25, EFCAB11, CCN3, SLIT2, KPNA2, ZFP64, C3, BICC1, CHST11, CALM1, GRAMD2B, HNRNPC, TAPBP, ASCC1, RAB31, PPIL1, PLPBP, DPH5, HSPA5,
ERMARD, PARVB, AURKA, ERBB3, EIF3E, PPT1, DNAJA1, ASAH1, NME7, HHIPL2, LOXL2, CAP1, MAP4, TFG, THRAP3, GLYAT, SPARC, GALNT14, ST6GALNAC3, CFB, TAF9, KIFC1, CARMIL1, PTPRM, PDE4B,
PAICS, LPCAT1, SCG2, MTSS1, NRXN3, HSPA1B, RCC1, WDR3, DAXX, NPM1, SIPA1L2, LAYN, GPRC5B, NIP7, TMEM51, RTL6, MPG, TRIM16, MYOF, CUTC, GFM2, SSTR2, GABRA3, TENM2, COPS7A,
PPAN-P2RY11, PRR11, YWHAH, KDM1A, KLHL4, SHISAL1, SUPT3H, UTP4, EPRS1, NHSL2, NRG1, AGPAT1, ST3GAL1, HNRNPF, CCDC80, DERL1, FUT8, CCNB1, FRAS1, TRAPPC3, NDC80, PTN, SPATA4, CREB3L1, HMX2,
THG1L, ANXA7, SLPI, GNL3, TRMT10C, DFFA, GRIN2A, RDH11, DLGAP5, SEC14L3, UBE4B, BASP1, RBM3, DOCK3, LACTB, PRMT7, HSPA8, DHFR2, SLC25A37, EWSR1, HSPA1A, POPDC3, LAMB1, PFDN6, NOB1,
ATF6B, SETD3, RABGGTB, MACROH2A2, PTCD3
